# CHEMBL2172374

Organism: Homo sapiens
Source: Harmonizome dataset DeepCoverMOA Drug Mechanisms of Action
Set type: drug perturbation
Association: gene-small molecule associations by differential expression of gene following small molecule perturbation
Measurement: protein expression by mass spectrometry

High expression (98):
- TTLL4 (tubulin tyrosine ligase like 4)
- E2F2 (E2F transcription factor 2)
- TBX3 (T-box transcription factor 3)
- NR3C1 (nuclear receptor subfamily 3 group C member 1)
- ZNF185 (zinc finger protein 185 with LIM domain)
- DEPDC1B (DEP domain containing 1B)
- NEIL3 (nei like DNA glycosylase 3)
- SEMA3C (semaphorin 3C)
- CEP104 (centrosomal protein 104)
- C2orf42 (chromosome 2 open reading frame 42)
- BORCS7 (BLOC-1 related complex subunit 7)
- ATP23 (ATP23 metallopeptidase and ATP synthase assembly factor homolog)
- UQCRH (ubiquinol-cytochrome c reductase hinge protein)
- FAAH (fatty acid amide hydrolase)
- EGFL7 (EGF like domain multiple 7)
- FSTL1 (follistatin like 1)
- ROGDI (rogdi atypical leucine zipper)
- ZNF646 (zinc finger protein 646)
- RASGRP2 (RAS guanyl releasing protein 2)
- ZNF518A (zinc finger protein 518A)
- FOXC1 (forkhead box C1)
- IRF2 (interferon regulatory factor 2)
- PSMB10 (proteasome 20S subunit beta 10)
- UHMK1 (U2AF homology motif kinase 1)
- NHS (NHS actin remodeling regulator)
- FKTN (fukutin)
- PRIMPOL (primase and DNA directed polymerase)
- TICRR (TOPBP1 interacting checkpoint and replication regulator)
- PLAAT3 (phospholipase A and acyltransferase 3)
- MED19 (mediator complex subunit 19)
- CSNK1G3 (casein kinase 1 gamma 3)
- ARG2 (arginase 2)
- LRP11 (LDL receptor related protein 11)
- SEC22A (SEC22 homolog A, vesicle trafficking protein)
- LTBP4 (latent transforming growth factor beta binding protein 4)
- CDK18 (cyclin dependent kinase 18)
- OASL (2'-5'-oligoadenylate synthetase like)
- NRIP1 (nuclear receptor interacting protein 1)
- USP18 (ubiquitin specific peptidase 18)
- ELFN2 (extracellular leucine rich repeat and fibronectin type III domain containing 2)
- POLI (DNA polymerase iota)
- INPP5F (inositol polyphosphate-5-phosphatase F)
- PPP1R14C (protein phosphatase 1 regulatory inhibitor subunit 14C)
- UBE2E2 (ubiquitin conjugating enzyme E2 E2)
- PXK (PX domain containing serine/threonine kinase like)
- DPP4 (dipeptidyl peptidase 4)
- SEZ6L2 (seizure related 6 homolog like 2)
- ACTR1B (actin related protein 1B)
- PDP2 (pyruvate dehydrogenase phosphatase catalytic subunit 2)
- FOXO1 (forkhead box O1)
- PLPP3 (phospholipid phosphatase 3)
- ATP5F1D (ATP synthase F1 subunit delta)
- PDLIM3 (PDZ and LIM domain 3)
- MACC1 (MET transcriptional regulator MACC1)
- CRCP (CGRP receptor component)
- AREG (amphiregulin)
- POLR1H (RNA polymerase I subunit H)
- FBXW9 (F-box and WD repeat domain containing 9)
- TMEM131L (transmembrane 131 like)
- ZNF740 (zinc finger protein 740)
- ATXN2 (ataxin 2)
- CENPH (centromere protein H)
- PHPT1 (phosphohistidine phosphatase 1)
- CDCA7 (cell division cycle associated 7)
- MT-ND4 (mitochondrially encoded NADH dehydrogenase 4)
- CNTLN (centlein)
- CYP24A1 (cytochrome P450 family 24 subfamily A member 1)
- ENOX2 (ecto-NOX disulfide-thiol exchanger 2)
- PLEKHA2 (pleckstrin homology domain containing A2)
- IFT22 (intraflagellar transport 22)
- CDPF1 (cysteine rich DPF motif domain containing 1)
- THUMPD2 (THUMP domain 2 tRNA and snRNA guanosine methyltransferase)
- ZNF600 (zinc finger protein 600)
- CD320 (CD320 molecule)
- ARL4A (ARF like GTPase 4A)
- GATD1 (glutamine amidotransferase class 1 domain containing 1)
- ARMCX5 (armadillo repeat containing X-linked 5)
- CISD3 (CDGSH iron sulfur domain 3)
- SLC44A2 (solute carrier family 44 member 2 (CTL2 blood group))
- TBC1D22B (TBC1 domain family member 22B)
- AGPAT1 (1-acylglycerol-3-phosphate O-acyltransferase 1)
- ZNF275 (zinc finger protein 275)
- MELTF (melanotransferrin)
- FLYWCH1 (FLYWCH-type zinc finger 1)
- DST (dystonin)
- ATF6B (activating transcription factor 6 beta)
- ATXN7L3 (ataxin 7 like 3)
- S100A5 (S100 calcium binding protein A5)
- GK (glycerol kinase)
- ZWINT (ZW10 interacting kinetochore protein)
- PTPRU (protein tyrosine phosphatase receptor type U)
- MAP4K4 (mitogen-activated protein kinase kinase kinase kinase 4)
- DENND5B (DENN domain containing 5B)
- HACE1 (HECT domain and ankyrin repeat containing E3 ubiquitin protein ligase 1)
- FOXRED2 (FAD dependent oxidoreductase domain containing 2)
- IMPA2 (inositol monophosphatase 2)
- MDM2 (MDM2 proto-oncogene)
- DEPDC1 (DEP domain containing 1)

Low expression (100):
PIP, SP2, SYTL3, NMRK1, TOR1AIP2, SP1, CAPN15, MIIP, ERGIC2, INPP4B, TSKU, F3, TSPAN5, SERPINE1, KLHL5, SAMD12, CDC42EP3, SPRY4, ZBED2, HECA, RHBDD1, CALB2, ASB7, LEPROTL1, CTSV,
NRP1, ENTPD2, VAMP4, NDRG1, HMGXB3, ZBTB45, DIP2C, PARD6B, SP140L, F2RL1, JUN, TRIB1, ZNF561, WNT16, SDCCAG8, SLC35F2, DDX60, TPM4, SERPINB8, DUSP6, VCAN, CRIM1, CLCN5, APOBEC3B, MOSPD1,
KCTD6, NAGPA, RERE, IQSEC2, APOBEC3D, LAMTOR2, DCLK2, SLC45A1, SLC38A2, SARDH, FN1, SAT2, GAS6, RCE1, SLC35F6, AP4M1, RPE, EDEM2, ZNF799, NDFIP1, PRRG1, FANCL, RPP21, H3C15, GULP1,
FOSL1, LDLR, ELK3, BLOC1S6, ABTB1, WDR83, VWA5B2, TMEM68, PEX7, CHTF8, ZNF444, FBRSL1, SPPL3, POLR2L, SYNE3, YOD1, MYO1G, PDE4B, PMF1, CADM4, MFGE8, NFE2L2, SMURF1, EFNB2, OSGIN2

Link: https://pubchem.ncbi.nlm.nih.gov/compound/9924539
